Organism: Homo sapiens
Source: Harmonizome dataset LINCS L1000 CMAP Chemical Perturbation Consensus Signatures
Set type: small molecule perturbation
Association: gene-small molecule associations by differential expression of gene following small molecule perturbation
Measurement: gene expression by L1000 assay

Increased expression (226):
PCDHA2, RPS10, NAP1L3, MYT1L, LIN37, SORL1, TAC3, ZNF345, FABP2, IL1RAPL1, CBX4, SCGN, SEPTIN6, UAP1L1, TRIB3, STMN2, TNNT2, E2F8, ISG15, SLC9D1, SSUH2, RETN, MYOZ2, NR1I2, ASMT,
TNFSF9, LIPG, MYH8, INPP5A, CNGA3, CCRL2, ZNF423, DNAJC6, GAP43, ZFAND5, FMO5, GPC4, RIMBP2, POLR3B, HAND1, TXNL4B, LGALS4, ATP1A3, C1orf105, UPF2, TRIM24, GOT1, NDRG4, BCL11B, ARID4B,
CCL20, ZNF473, NUDT15, SRPK3, RNF103, GPRASP1, MYF5, IL21R, CUL3, HDAC5, CCNA1, CDKN2D, PPP1R15A, CDKN2B, IL33R, CUL2, SLC7A9, SAP30L, CCDC28B, HIGD2A, GTF2F2, MEG3, MAB21L2, ATF4, B3GNT2,
EEF1A2, PRUNE2, HBEGF, ADA, NNAT, IRF8, CXCL10, ACTA1, TSLIG3A, S100A14, STK38L, DNAJB4, GATA6, MARCHF3, USPL1, MYOG, ARPP21, CAMTA1, DBP, CDK5R2, IFI6, CLCN1, COX6A1, ATP8A1, TDRD7,
ATP2A2, LRRC2, ZMIZ1, MZB1, TMEM35A, LILRA3, RND1, RPIA, DAD1, CREG1, MYL7, DUSP8, GLT8D1, CXCL9, SVIL, PPP3R1, TEX14, PWWP3A, ATP5F1B, CD200, NKRF, ITGB3, GMDS, CBLB, PCBP3,
MTMR14, GNRHR, BAG3, RAB33B, NMRK2, HSD17B6, ESM1, LGALS2, SAMHD1, LILRA4, CTNND1, MAP2K5, SNAP91, JUNB, CHD1, TNFAIP3, HYOU1, LRCH1, PNLIP, MARK4, VPREB1, NTRK1, NEFM, AKR1A1, RNF11,
MYH3, MINDY2, BNIP1, IKZF5, FKBP15, SRSF6, WAC, FKRP, RMND5A, ING1, ARID3B, BRCA2, BBS7, TCEAL2, RAP1GAP2, SLC38A1, MOAP1, DMPK, KANSL1L, AJAP1, TNFAIP6, AGTPBP1, VAMP5, WASL, ARID3A,
NIN, PRMT2IP, H2AZ2, PHOX2B, JCAD, TNRC6B, HIF3A, RBM39, BAHCC1, SCLY, PINLYP, RBCK1, FLT4, ISCU, SLC17A9, DOK4, UQCRC1, SCN3B, MEF2D, UGT2A3, PLCL1, PKIA, TSC1, FGF12, ACTC1,
REEP1, PRKCA, ELAVL4, ENOX1, KLHL21, ANXA6, ATF7IP, TUBA1B, RIOK2, GUCY2C, TSHB, EFNB2, ABHD17B, RBFOX1, EPM2A, YRDC, PPFIA3, COBLL1, KIAA1549L, TNFRSF17, CHST7, DLX2, AP2S1, RNF19B, DCUN1D2,
OTOR

Decreased expression (233):
SCNN1B, NUP43, ENOSF1, PDGFC, LALBA, STAMBP, LBR, YIPF2, ADAMTSL4, MKS1, DCHS2, GPRC5B, PFKFB4, PRAME, TXNRD3, POLR1E, NFYC, TCF12, TBC1D5, NUP107, MRM2, ELOVL1, GSTT2, ACSF2, DCLRE1A,
XPO6, KANK2, PODNL1, KIR2DL1, PHF10, GPR171, C1QL1, TOPBP1, MRTFB, FRAS1, TMEM248, ADAT1, ERMAP, INSL4, DNALI1, CD1A, PTPN18, PLA2G4A, CFH, PANK2, MUC1, RTL8A, SLC25A24, FGF20, METTL9,
PPIEL, IFNB1, OBP2A, DYM, PRKD3, PARP3, NAP1L4, AQP6, CDC14B, TSN, PKP4, NLRX1, TYRP1, DNPH1, GPAA1, MBTPS2, SMO, RAMP3, GPR143, PLA2R1, MSRA, ARHGEF5, GATAD1, MET, ARFIP1,
DCT, KRTAP2-4, MTHFR, GATA1, PCDHGA9, CSN2, EXO5, TYR, STRA6, ANGPTL2, RNASE1, IPO9, SMAD2, B4GALNT1, CD209, KIR2DL4, PIR, APOBEC3C, IL1R1, WWC1, TAOK1, CYP2F1, PCDHB1, MLANA, TMEM63A,
WWP2, ELK3, JPT2, CCT6A, C1orf56, TOR3A, C6orf47, ADGRA3, KCNE2, MTMR1, RCC1L, ZBTB20, SAV1, HLA-DRB6, PTGS2, ZDHHC4, DCTD, NFIB, S100A2, BUD23, ACO1, FGD1, CCND3, U2SURP, UMPS,
SLC22A5, DNMT1, LSM6, PPCS, ANXA4, CEP170B, NFIC, CPM, ALDH3A1, CYP2U1, TP53I3, FBXW12, LAPTM4B, TRIM45, UNKL, MYBL1, CLBA1, FANCG, BAZ1A, OR2F1, RUSF1, UBE2E3, PPIL2, MME, PPP4R1,
SPTLC3, NUCKS1, RBMX, TMEM134, FN3KRP, NETO2, DKK4, PBX1, PCNX2, AGO1, HNRNPD, CPOX, TWIST1, BICC1, LY6E, LINC01565, WFDC2, GGTLC1, CBX3, BLVRA, NAE1, SUMO3, CSN1S1, XYLT2, DCAF7,
DNAJB12, MMP27, FGF3, TRIP13, ZNF3, KRT5, CLUL1, PRSS21, CFD, TAPBPL, TMEM223, TSKU, ORAI3, RANBP17, CCT6B, ZNF835, CNGA1, MRE11, FAM149A, AQP5, SLC24A1, TOMM34, ALOX15, MPZL2, FKBP9,
ACSM3, PTHLH, ULK2, MITF, PDE9A, FAM86C1P, HEATR6, ZNF562, CFAP46, GABRP, BAZ2B, FCGBP, TRIM44, GFOD3P, SDC4, MTCH2, ZNF629, MDK, PLEKHS1, MOCOS, POGLUT1, SLCO2B1, NBL1, DNAAF1, POLA2,
PPP1R26, CDCP1, FZD8, PLAGL1, ARL2BP, SLC13A3, RPL23AP32, ZNF160

Gene set: BRD-K77101974
